Increased/decreased drug resistance in MOLM-13, Venetoclax 400.0 nM
Homo sapiens, BioGRID ORCS

The authors developed a venetoclax resistance cell line (MOLM13-R1) and then transduced with TKOv1 to look for genes whose loss resulted in re-sensitization (genes with a negative score FDR<0.25) or increased resistance (genes with a positive score FDR<0.25)

Cells: MOLM-13 (Acute Myeloid Leukemia Cell Line)
Setup: Drug Exposure, 22 Days, Venetoclax 400.0 nM
Phenotype: response to chemicals
Library: TKO (Toronto Knockout) v1 (CRISPRn, knockout, Cas9)
Format: Pool, positive and negative selection
Genes scored: 17237
Analysis: MaGeCK
Hit criterion: Score.2 (FDR) < 0.25 OR Score.4 (FDR) < 0.25
Study: Sharon D (2019), PMID 31666400

Hits (18):
- MIGA2 (mitoguardin 2): MAGeCK neg score 6.14e-11
- CHP1 (calcineurin like EF-hand protein 1): MAGeCK neg score 2.63e-09
- PFKP (phosphofructokinase, platelet): MAGeCK neg score 6.71e-09
- STOML2 (stomatin like 2): MAGeCK neg score 1.82e-06
- HK2 (hexokinase 2): MAGeCK neg score 2.35e-06
- GPI (glucose-6-phosphate isomerase): MAGeCK neg score 2.53e-06
- chr10Rand: MAGeCK neg score 6.88e-06
- STH (saitohin): MAGeCK neg score 1.14e-05
- TIMP1 (TIMP metallopeptidase inhibitor 1): MAGeCK neg score 1.44e-05
- GANAB (glucosidase II alpha subunit): MAGeCK neg score 1.66e-05
- USP44 (ubiquitin specific peptidase 44): MAGeCK neg score 2.16e-05
- OR10J1 (olfactory receptor family 10 subfamily J member 1): MAGeCK neg score 3.01e-05
- GSAP (gamma-secretase activating protein): MAGeCK neg score 3.59e-05
- WDR6 (WD repeat domain 6): MAGeCK neg score 4.22e-05
- IL17B (interleukin 17B): MAGeCK neg score 0.0335
- KLHL23 (kelch like family member 23): MAGeCK neg score 0.0734
- BMI1 (BMI1 proto-oncogene, polycomb ring finger): MAGeCK neg score 0.795
- BAX (BCL2 associated X, apoptosis regulator): MAGeCK neg score 1
